BRD-K43620258_3,5-dichloro-2-hydroxy-N-(2-methoxy-5-phenylphenyl)benzenesulfonamide_NCIH1694_6.0_h_80.0_um
Homo sapiens, Harmonizome dataset LINCS L1000 CMAP Signatures of Differentially Expressed Genes for Small Molecules

Set type: small molecule perturbation
Association: gene-small molecule associations by differential expression of gene following small molecule perturbation
Measurement: gene expression by L1000 assay

Increased expression (57):
BCAT1, MICALL1, GRB10, KDM6A, ASNS, SFRP1, ROBO1, IGKC, XIST, IGKV3-20, RCBTB2, ANXA10, CHAC1, DNAJB1, CTH, HSPA1A, MAFF, EMP1, JUN, BHLHE41, DDIT4, ATP1B1, FHL1, TSC22D3, DUSP14,
PMAIP1, CLU, 1060P11.3, IGKV4-1, HLA-DQA1, CHST2, CASP10, DDX3X, EIF1AX, MXRA5, H1-10, VCAM1, SNCA, HMOX1, CREM, DDIT3, ATF3, NEAT1, TRBC1, HSPA6, PLAU, BAG3, SMC1A, PHLDA1, HSPB1,
DUSP1, IGL, EFNB2, IL17RB, DNAJC12, ID2, VEGFA

Decreased expression (50):
PDGFA MAPT MAF TRIM22 ADGRG2 TUBA4A C1orf116 ADARB1 ATP1A2 HPGD KRT23 CRIM1 DPYSL3 CD24 CSTA KDM5D TYRP1 BIRC5 IGF1R RPS4Y1 CYP4B1 SET ATP11B BPIFA1 TMF1
SFN OLFM1 F12 GAD1 BEX3 STXBP2 TACSTD2 CCNF NOTCH2NLA RPL27A SERPINF1 MATN2 TSLIG3A HOXC6 PRR7 EBP PFN2 SCGB2A1 EIF1AY MAD2L1 RRS1 UCP2 USP9Y DDX3Y CXCL1
